# CA-67-XI76_10uM

Organism: Homo sapiens
Source: Harmonizome dataset NIBR DRUG-seq U2OS MoA Box Gene Expression Profiles
Set type: drug perturbation
Association: gene-drug perturbation associations by differential expression of gene following drug perturbation
Measurement: gene expression by RNA-seq

Dose=10uM, Racepinefrine, (S)- (Novartis, 247704)

Increased expression (2):
- RHOG (ras homolog family member G)
- RPS10-NUDT3 (RPS10-NUDT3 readthrough)

Decreased expression (2):
ITM2C GLI4

Link: https://pubchem.ncbi.nlm.nih.gov/compound/247704
